Gene set: CPC006 HT29 24H-l-690,488-10.0
Species: Homo sapiens
Database: Enrichr library LINCS L1000 Chem Pert
Set type: genes differentially expressed after treatment with a drug or compound
Resource: https://clue.io/

Up-regulated or higher (120):
- KRT4 (keratin 4)
- TRIM13 (tripartite motif containing 13)
- PRKAG2 (protein kinase AMP-activated non-catalytic subunit gamma 2)
- GAPDH (glyceraldehyde-3-phosphate dehydrogenase)
- UCP3 (uncoupling protein 3)
- RGS9 (regulator of G protein signaling 9)
- COLGALT2 (collagen beta(1-O)galactosyltransferase 2)
- ADSL (adenylosuccinate lyase)
- FERMT2 (FERM domain containing kindlin 2)
- ANGPT2 (angiopoietin 2)
- ACTL8 (actin like 8)
- SASH3 (SAM and SH3 domain containing 3)
- ENTREP3 (endosomal transmembrane epsin interactor 3)
- NR0B2 (nuclear receptor subfamily 0 group B member 2)
- CDHR1 (cadherin related family member 1)
- MRM2 (mitochondrial rRNA methyltransferase 2)
- DDX31 (DEAD-box helicase 31)
- GTSE1 (G2 and S-phase expressed 1)
- HUS1 (HUS1 checkpoint clamp component)
- FUBP1 (far upstream element binding protein 1)
- GSTT1 (glutathione S-transferase theta 1)
- CBLL1 (Cbl proto-oncogene like 1)
- GUCY1B1 (guanylate cyclase 1 soluble subunit beta 1)
- APOC4 (apolipoprotein C4)
- IFT122 (intraflagellar transport 122)
- KBTBD11 (kelch repeat and BTB domain containing 11)
- PTPRC (protein tyrosine phosphatase receptor type C)
- PTPRJ (protein tyrosine phosphatase receptor type J)
- NTRK2 (neurotrophic receptor tyrosine kinase 2)
- DCAF11 (DDB1 and CUL4 associated factor 11)
- CEP76 (centrosomal protein 76)
- ULK2 (unc-51 like autophagy activating kinase 2)
- GNAI2 (G protein subunit alpha i2)
- TOR1AIP1 (torsin 1A interacting protein 1)
- ATP11B (ATPase phospholipid transporting 11B (putative))
- IGHM (immunoglobulin heavy constant mu)
- TCERG1 (transcription elongation regulator 1)
- C5 (complement C5)
- BTN3A2 (butyrophilin subfamily 3 member A2)
- CYP2E1 (cytochrome P450 family 2 subfamily E member 1)
- RTN3 (reticulon 3)
- CFH (complement factor H)
- APOE (apolipoprotein E)
- EHBP1 (EH domain binding protein 1)
- TBC1D31 (TBC1 domain family member 31)
- ITGA4 (integrin subunit alpha 4)
- CDH3 (cadherin 3)
- AOX1 (aldehyde oxidase 1)
- ALDH1L1 (aldehyde dehydrogenase 1 family member L1)
- TBC1D1 (TBC1 domain family member 1)
- ANXA2P2 (annexin A2 pseudogene 2)
- ACTL7A (actin like 7A)
- C2CD5 (C2 calcium dependent domain containing 5)
- POP4 (POP4 ribonuclease P/MRP subunit)
- WFDC8 (WAP four-disulfide core domain 8)
- ATXN2L (ataxin 2 like)
- JUN (Jun proto-oncogene, AP-1 transcription factor subunit)
- SNCA (synuclein alpha)
- PPFIBP1 (PPFIB scaffold protein 1)
- TBC1D9B (TBC1 domain family member 9B)
- GRIK1 (glutamate ionotropic receptor kainate type subunit 1)
- ETV2 (ETS variant transcription factor 2)
- ERLIN1 (ER lipid raft associated 1)
- PRPH (peripherin)
- CCL25 (C-C motif chemokine ligand 25)
- TOX4 (TOX high mobility group box family member 4)
- BMAL1 (basic helix-loop-helix ARNT like 1)
- PLCE1 (phospholipase C epsilon 1)
- DCAF10 (DDB1 and CUL4 associated factor 10)
- NR0B1 (nuclear receptor subfamily 0 group B member 1)
- ASRGL1 (asparaginase and isoaspartyl peptidase 1)
- IL6ST (interleukin 6 cytokine family signal transducer)
- CAV2 (caveolin 2)
- SDHAF3 (succinate dehydrogenase complex assembly factor 3)
- ZNF132 (zinc finger protein 132)
- DPM2 (dolichyl-phosphate mannosyltransferase subunit 2, regulatory)
- NPAS1 (neuronal PAS domain protein 1)
- PTGDR (prostaglandin D2 receptor)
- VCL (vinculin)
- ADCYAP1 (adenylate cyclase activating polypeptide 1)
- ABR (ABR activator of RhoGEF and GTPase)
- APAF1 (apoptotic peptidase activating factor 1)
- ANXA2P1 (annexin A2 pseudogene 1)
- MPC2 (mitochondrial pyruvate carrier 2)
- TAX1BP1 (Tax1 binding protein 1)
- BBLN (bublin coiled coil protein)
- PPFIBP2 (PPFIB scaffold protein 2)
- CDC14A (cell division cycle 14A)
- PROS1 (protein S)
- ACOX1 (acyl-CoA oxidase 1)
- CLEC16A (C-type lectin domain containing 16A)
- ADH5 (alcohol dehydrogenase 5 (class III), chi polypeptide)
- AMHR2 (anti-Mullerian hormone receptor type 2)
- IDUA (alpha-L-iduronidase)
- MAGOHB (mago homolog B, exon junction complex subunit)
- TCP11L1 (t-complex 11 like 1)
- AASS (aminoadipate-semialdehyde synthase)
- DKFZP434A062 (uncharacterized LOC26102)
- RPA2 (replication protein A2)
- ZWINT (ZW10 interacting kinetochore protein)
- PPIA (peptidylprolyl isomerase A)
- ACTG1 (actin gamma 1)
- ACSF2 (acyl-CoA synthetase family member 2)
- PLS1 (plastin 1)
- EPN2 (epsin 2)
- NCAM1 (neural cell adhesion molecule 1)
- MLNR (motilin receptor)
- SPATA6 (spermatogenesis associated 6)
- TMEM97 (transmembrane protein 97)
- DNAJC6 (DnaJ heat shock protein family (Hsp40) member C6)
- CPD (carboxypeptidase D)
- CCDC144A (coiled-coil domain containing 144A)
- CYP2W1 (cytochrome P450 family 2 subfamily W member 1)
- P2RY2 (purinergic receptor P2Y2)
- SEC23A (SEC23 homolog A, COPII component)
- CCKBR (cholecystokinin B receptor)
- PKP3 (plakophilin 3)
- GCLC (glutamate-cysteine ligase catalytic subunit)
- GATD3 (glutamine amidotransferase class 1 domain containing 3)
- TNFRSF11B (TNF receptor superfamily member 11b)

Down-regulated or lower (89):
- COBLL1 (cordon-bleu WH2 repeat protein like 1)
- AUH (AU RNA binding methylglutaconyl-CoA hydratase)
- ATP4A (ATPase H+/K+ transporting subunit alpha)
- NPC1 (NPC intracellular cholesterol transporter 1)
- MSH6 (mutS homolog 6)
- ESRRA (estrogen related receptor alpha)
- HEBP1 (heme binding protein 1)
- CALML5 (calmodulin like 5)
- LPGAT1 (lysophosphatidylglycerol acyltransferase 1)
- ARHGAP28 (Rho GTPase activating protein 28)
- SH3BP5 (SH3 domain binding protein 5)
- DOC2B (double C2 domain beta)
- ZNF862 (zinc finger protein 862)
- DAXX (death domain associated protein)
- AURKA (aurora kinase A)
- HCN2 (hyperpolarization activated cyclic nucleotide gated potassium and sodium channel 2)
- FAM149B1 (family with sequence similarity 149 member B1)
- HIF1AN (hypoxia inducible factor 1 subunit alpha inhibitor)
- CORO1A (coronin 1A)
- KCNK7 (potassium two pore domain channel subfamily K member 7)
- CHD9 (chromodomain helicase DNA binding protein 9)
- TNIP1 (TNFAIP3 interacting protein 1)
- DICER1 (dicer 1, ribonuclease III)
- DPP6 (dipeptidyl peptidase like 6)
- CHERP (calcium homeostasis endoplasmic reticulum protein)
- IGFBP2 (insulin like growth factor binding protein 2)
- ASGR1 (asialoglycoprotein receptor 1)
- FERMT2 (FERM domain containing kindlin 2)
- PDIA6 (protein disulfide isomerase family A member 6)
- DYRK1B (dual specificity tyrosine phosphorylation regulated kinase 1B)
- BCLAF1 (BCL2 associated transcription factor 1)
- DNAJB5 (DnaJ heat shock protein family (Hsp40) member B5)
- ATP2C1 (ATPase secretory pathway Ca2+ transporting 1)
- TUBB6 (tubulin beta 6 class V)
- FBN1 (fibrillin 1)
- GNA12 (G protein subunit alpha 12)
- HMG20B (high mobility group 20B)
- CDK5RAP3 (CDK5 regulatory subunit associated protein 3)
- HLF (HLF transcription factor, PAR bZIP family member)
- AKR1C1 (aldo-keto reductase family 1 member C1)
- DRAM1 (DNA damage regulated autophagy modulator 1)
- ELAC2 (elaC ribonuclease Z 2)
- MRPL19 (mitochondrial ribosomal protein L19)
- CYP27B1 (cytochrome P450 family 27 subfamily B member 1)
- BPI (bactericidal permeability increasing protein)
- SINHCAF (SIN3-HDAC complex associated factor)
- DEPDC5 (DEP domain containing 5, GATOR1 subcomplex subunit)
- RPN1 (ribophorin I)
- GART (phosphoribosylglycinamide formyltransferase, phosphoribosylglycinamide synthetase, phosphoribosylaminoimidazole synthetase)
- CHMP6 (charged multivesicular body protein 6)
- ABLIM1 (actin binding LIM protein 1)
- EED (embryonic ectoderm development)
- CTTN (cortactin)
- ANKRD36BP2 (ankyrin repeat domain 36B pseudogene 2)
- ICAM1 (intercellular adhesion molecule 1)
- GTPBP4 (GTP binding protein 4)
- FZD1 (frizzled class receptor 1)
- ATP5F1C (ATP synthase F1 subunit gamma)
- GPX7 (glutathione peroxidase 7)
- ANKRA2 (ankyrin repeat family A member 2)
- WNT6 (Wnt family member 6)
- CA12 (carbonic anhydrase 12)
- EIF2B1 (eukaryotic translation initiation factor 2B subunit alpha)
- AADAC (arylacetamide deacetylase)
- HS3ST1 (heparan sulfate-glucosamine 3-sulfotransferase 1)
- CADM4 (cell adhesion molecule 4)
- GFI1B (growth factor independent 1B transcriptional repressor)
- KLHL22 (kelch like family member 22)
- HMBS (hydroxymethylbilane synthase)
- NRAS (NRAS proto-oncogene, GTPase)
- DYRK1A (dual specificity tyrosine phosphorylation regulated kinase 1A)
- ABCA5 (ATP binding cassette subfamily A member 5)
- NTRK2 (neurotrophic receptor tyrosine kinase 2)
- ARPC2 (actin related protein 2/3 complex subunit 2)
- PLEKHH3 (pleckstrin homology, MyTH4 and FERM domain containing H3)
- ECHDC1 (ethylmalonyl-CoA decarboxylase 1)
- EXOSC4 (exosome component 4)
- HAND2 (heart and neural crest derivatives expressed 2)
- CSRP2 (cysteine and glycine rich protein 2)
- BPESC1 (blepharophimosis, epicanthus inversus and ptosis candidate 1)
- CR2 (complement C3d receptor 2)
- JMJD6 (jumonji domain containing 6, arginine demethylase and lysine hydroxylase)
- DNAJC1 (DnaJ heat shock protein family (Hsp40) member C1)
- GABPB1 (GA binding protein transcription factor subunit beta 1)
- BMP1 (bone morphogenetic protein 1)
- H1-1 (H1.1 linker histone, cluster member)
- CHI3L1 (chitinase 3 like 1)
- HSPA13 (heat shock protein family A (Hsp70) member 13)
- LSM14A (LSM14A mRNA processing body assembly factor)
